E14 Neurospheres Fezf2 Over-Expression GSE56446 1
Mus musculus, Enrichr library RNAseq Automatic GEO Signatures Mouse

Study: GSE56446
Set type: genes differentially expressed between conditions of a GEO RNA-seq study

Up-regulated or higher (250):
Abca7 Ace Adamts1 Adgrd1 Agpat4 Ahi1 Ahnak AIM1 Aldh2 Aldh3b1 Alk Angptl4 Ankrd35 Apcdd1 Aplp1 Aqp5 Arhgef28 Arhgef37 Arvcf Atp1a3 Atp2b4 Atp8b3 BC064078 Bcl3 Bdnf
Bmp4 Cadm3 Calb2 Calml4 Caly Camk2n1 Card10 Ccl20 Cd14 Cda Cdkn1c Cdo1 Ceacam1 Ceacam2 Cebpd Celf3 Cend1 Cfap144 Chchd10 Chd3 Chgb Cibar2 Ckmt1 Cldn11 Col1a1
Col6a2 Col6a3 Coq8b Cox7a1 Cpxm2 Crym Csrnp1 Cst6 Ctnna3 Cxcl14 Cyb561 Cyp1a1 Cyp26b1 Cyp2f2 Cyp3a13 Cytl1 Ddn Ddt Dhrs7c Diras1 Dmtn Dnah5 Dnah6 Dnah9 Dnm1
Dpysl5 Dusp14 Ecscr Eef1a2 Ehd2 Emp1 Endod1 Eomes Epb41l4b Eva1a Faim2 Fam107a Fbp1 Fezf2 Fhip1a Flot1 Frzb Fstl3 Gadd45b Garnl3 Gas2l1 Gldc Gnao1 Gpld1 Gpx1
Gpx4 Gsn Gstm1 Gstt1 Gstt3 Gucy1b1 Hacd4 Hcfc1r1 Hcrtr1 Hif3a Hspa1a Hspa1b Hspa2 Hspb1 Hspb8 Icam5 Ier3 Ifi30 Iglon5 Il33 Inpp5a Isoc2a Itgb3 Itpr3 Kank2
Kazn Kcnc3 Kcnn1 Kcnq3 Kdr Kif5a Klf2 Klf5 Klhdc8b Klhl40 Krt18 Krt8 Ldb2 Lrrc75b Lsp1 Lynx1 Mafk Mapk8ip2 Mast3 Mdfi Meig1 Meltf Mmd Mmp11 Mpp2
Myadm Myh4 Myh8 Nat14 Neurl1a Nfatc2 Niban1 Niban2 Nqo1 Nr4a3 Numbl Nupr1 Nyap1 Nynrin Padi2 Palm Pcdh1 Pcgf2 Pcp4 Pdlim7 Peg10 Per1 Pkib Plau Plekhg4
Plppr3 Plscr5 Pnma8a Pnma8b Prdm1 Prickle1 Prss56 Ptp4a3 Qdpr Qrfpr Rab36 Rab3d Rasa4 Rasal1 Rd3 Rgs2 Rgs4 Rhov Rnd3 Rnf182 Rtl5 S100a4 Samd4 Scn3a Sec16b
Sema3b Serpinb1a Serpine1 Sez6l2 Sfrp1 Shh Slc13a4 Slc17a7 Slc22a14 Slc26a7 Slc2a1 Slc40a1 Slc8a2 Smim45 Smtnl1 Sncb Sntg2 Spata31f1c Srcin1 Srxn1 Ssc5d Ssx2ip Stmn3 Sv2b Synpo
Syp Syt1 Syt17 Syt3 Tead4 Tgm2 Tinagl1 Tmem151a Tnfsf11 Tnfsf13 Tnni2 Tnxb Trib3 Trpc2 Tspan17 Tuba4a Tubb3 Ube2l6 Ucp2 Unc13a Upk3bl Vgf Xirp1 Zfp428 Zp2

Down-regulated or lower (250):
2510009E07Rik, A2m, Adam12, Adamts4, Adgrg3, Afap1, Aif1l, Akap17b, Akap7, Amotl1, Ampd3, Ank2, Antxr1, Apc, Arhgap32, Arhgef9, Arl15, Arl4c, Asph, Aspm, Atp11a, Atxn7, Axin2, B3galt1, B3gat1,
B3gat2, Bach2, Bcar3, Bche, Bcl7a, C1ql3, Cacnb2, Ccdc141, Ccdc9b, Ccnc, Ccser2, Cd24a, Cdh20, Cdh6, Cdk17, Cdk2ap1, Cdk5rap2, Cenpe, Cenpf, Chd7, Clcn5, Clic4, Cobll1, Coro1c, Csgalnact1,
D16Ertd472e, Dcbld1, Dennd11, Dio2, Dll1, Dll3, Dmd, Dpf3, Dsel, Egfr, Eif4a-ps4, Elavl4, Elovl2, Entpd1, Ephb3, Erbin, Ets1, Ext1, Fabp7, Fam181b, Fat3, Fhl1, Fmnl2, Fndc3b, Fndc5,
Frmd4b, Fundc2, Rufy3, Fzd9, Gabra2, Gad1, Gas1, Gatm, Gbp9, Gcnt4, Gm10240, Gm13370, Gm14288, Gm28438, Gm37601, Gm43720, Gm6158, Gm9821, Gnal, Gpr161, Gria1, Gria2, Grik3, Gse1, Hdac9,
Heg1, Hmgb3, Homer1, Homer2, Hs3st2, Hus1, Inhbb, Inka2, Insig1, Itgav, Jak2, Jun, Kcna2, Kcnd3, Elk3, Kcnma1, Kcnq4, Kcnt1, Kif21b, Kitl, Klf7, Klhl23, Klhl32, Kmt2a, Ky,
Lancl3, Lhfpl3, Lingo4, Lmo3, Lmo4, Lpar6, Lrp8, Lrrc8b, Lrrn1, Mab21l3, Macf1, Mageh1, Magi1, Magi2, Map3k1, Meis1, Mex3b, Mical2, Mob3b, Msi2, Mtcl2, Nav2, Nckap5, Ncor2, Neto1,
Nfib, Nkain3, Notch1, Nudt4, Nuf2, Nwd1, Olig2, P2rx7, Pakap, Palld, Pag1, Pcdh10, Pcdh15, Pcdh7, Pde10a, Pde9a, Pdzrn4, Pik3c2b, Pik3r1, Pik3r3, Pip4k2a, Pipox, Pitpnm2, Pld1, Plekha5,
Plxna3, Pou3f4, Ppp1r16b, Prdm8, Prkcb, Prox1, Prps2, Prr18, Ptprg, Ptprj, Rasef, Rassf2, Rassf3, Rbms3, Rcor2, Rfx4, Rgs7, Rgs7bp, Rhobtb3, Rhoq, Rnf122, Robo2, Rorb, Schip1, Serinc5,
Sgo2a, Sh3d19, Shc4, Slc14a2, Slc23a2, Slc38a1, Slc7a2, Slfn9, Snn, Snx25, Snx30, Snx9, Sorbs2, Sox8, Srgap2, Srgap3, St6gal2, Stard9, Stim2, Swap70, Tacc2, Taf4b, Tcf12, Tfdp2, Thy1,
Tmbim1, Tmem131l, Tmsb4x, Tnfaip8, Tnfrsf19, Tnik, Topbp1, Trim67, Trim9, Ttll8, Tyro3, Ubash3b, Ube2q2, Usp1, Vangl1, Vash1, Wscd1, Zbtb10, Zcchc12, Zeb1, Zfp704, Zfp998, Zic1, Zmiz1, Zswim6
